ATOH1
Homo sapiens, Harmonizome dataset CM4AI KOLF21J CRISPRi Gene Perturbation Atlas

atonal homolog 1 (Drosophila). This protein belongs to the basic helix-loop-helix (BHLH) family of transcription factors. It activates E-box dependent transcription along with E47. [provided by RefSeq, Jul 2008] (NCBI Entrez Gene Database, 474)

Set type: gene perturbation
Association: gene-gene perturbation associations by differential expression of gene A following perturbation of gene B
Measurement: gene expression by RNA-seq

Increased expression (240):
SLC6A4, ADTRP, ELSPBP1, AADACL4, HBA1, SLC15A5, LYVE1, CSMD3, DMRTC1B, OLFM4, PBOV1, OR2B2, SCGB3A1, SLC5A9, GPR55, SLC26A7, SLC26A4, NPPB, SCN2B, SPINK1, SPINK7, PRICKLE4, CX3CL1, PECAM1, TCAF2,
CRYGA, PTK6, SLC37A2, HMX1, STAP1, NR4A3, PCDHGA12, MEIG1, CD3D, PRG2, NAA11, GNRHR, ADGB, CA9, C3orf22, KIAA2012, KCNE2, CRX, APOBR, TMEM89, OC90, NPIPA8, IRX1, RBM33-DT, GBP2,
LTB4R2, CLDN14, RCVRN, CEACAM5, SLC2A7, WASL-DT, KDM4C, UBE2QL1, ZNF683, SELP, DERPC, IRF2-DT, MINDY4B, H2AC19, PEAK3, PPDPFL, SPATA46, RTL5, PLAAT2, DEPP1, PYDC5, MOV10L1, ABCB11, VIT, CCDC17,
TMIE, OAS2, PCDHA2, OR2A25, P2RY6, TMPRSS11F, LAPTM5, INHBC, TRIM67, ERVFRD-1, OR10AG1, TACR2, CNTFR, SBSN, S100P, CCR7, MYOT, CFAP45, OR51B2, IL31RA, LRRD1, CGB7, NACA2, LRRC43, KCNK3,
BRDT, NIM1K, OXGR1, GP2, CERKL, TFAP2A, PCDHGB5, PRSS55, NT5C1B, OTOP2, PLA2G4E, KCNC2, MAGED4B, PKDREJ, FBXO39, DKK4, PCDHGA4, SULT2A1, THBD, VWA3A, IL36R, PSKH2, MAB21L2, CYS1, CCDC185,
GOLGA6D, DGCR6, CAMKMT, SIRPG, KLK7, HHATL, SST, CLRN2, SMIM23, EGR3, PRSS57, SLC17A6, NUTM2F, POU3F3, FUT3, NPAS4, CLCA4, CD8B, ITGAM, GRAPL, RGS8, RNF148, PPP1R3G, BTG4, PLA2G1B,
NXF2B, GCSAML, GPR149, PSG3, LPO, PRTN3, BCL2L15, NRGN, CACNG3, OR14A16, PRR15L, C9orf50, CROCC2, DYNLT2B, LDHC, DCAF12L2, ABCB4, EPHA5, GMFG, CNPY3, HAO2, RET, INCA1, HS3ST4, TTF2,
TBK1, ABHD16A, DNLZ, NFRKB, NRSN2, CBLC, QRFP, MED29, RPUSD2, STAU1, TTC17, NQO1, RIPOR2, CXCR4, EPC1, HTR1F, XKR3, RASD1, SIDT1, LINC02560, SMTNL1, ACKR3, TUBA8, SYCP3, LILRB3,
ATP6V1H, GPR176, KCNH6, NOP9, TMEM191C, TMPRSS11E, PARD3B, HNRNPLL, ATP2C1, CEBPZOS, PMFBP1, ATF1, DGLUCY, ENPP1, MICAL2, LRR1, DVL3, CCDC138, VEGFC, NELFE, TRIR, FBXL13, CKAP5, LYPLA1, CLN6,
CMTM8, JMJD1C, SLC12A7, KIAA0040, MYADM, PPM1H, LSM2, RPLP0, EVL, AJAP1, TNKS, SLC31A1, IAH1, CR1L, NOTCH4

Decreased expression (114):
- FAM110D (family with sequence similarity 110 member D)
- HHAT (hedgehog acyltransferase)
- ABCC9 (ATP binding cassette subfamily C member 9)
- NHERF1 (NHERF family PDZ scaffold protein 1)
- RENBP (renin binding protein)
- SFXN3 (sideroflexin 3)
- FCRL5 (Fc receptor like 5)
- SLC5A11 (solute carrier family 5 member 11)
- WDR93 (WD repeat domain 93)
- CDC73 (cell division cycle 73)
- SLC10A4 (solute carrier family 10 member 4)
- SLC4A10 (solute carrier family 4 member 10)
- OIT3 (oncoprotein induced transcript 3)
- ITIH2 (inter-alpha-trypsin inhibitor heavy chain 2)
- DEFB134 (defensin beta 134)
- OR2A42 (olfactory receptor family 2 subfamily A member 42)
- WNT3A (Wnt family member 3A)
- LRRC56 (leucine rich repeat containing 56)
- C6orf58 (chromosome 6 open reading frame 58)
- PARP15 (poly(ADP-ribose) polymerase family member 15)
- ABI3BP (ABI family member 3 binding protein)
- AHSG (alpha 2-HS glycoprotein)
- CD34 (CD34 molecule)
- SPINT4 (serine peptidase inhibitor, Kunitz type 4)
- NLRP6 (NLR family pyrin domain containing 6)
- HRH4 (histamine receptor H4)
- PCDHB10 (protocadherin beta 10)
- NPNT (nephronectin)
- MUC19 (mucin 19, oligomeric (gene/pseudogene))
- IL5 (interleukin 5)
- LMX1A (LIM homeobox transcription factor 1 alpha)
- KLRF1 (killer cell lectin like receptor F1)
- SAMD15 (sterile alpha motif domain containing 15)
- MROH5 (maestro heat like repeat family member 5 (gene/pseudogene))
- MYL10 (myosin light chain 10)
- CES3 (carboxylesterase 3)
- LCT (lactase)
- CCDC13 (coiled-coil domain containing 13)
- SCUBE2 (signal peptide, CUB domain and EGF like domain containing 2)
- AP5S1 (adaptor related protein complex 5 subunit sigma 1)
- CIDEB (cell death inducing DFFA like effector b)
- RPL36 (ribosomal protein L36)
- BRD7 (bromodomain containing 7)
- CNBD1 (cyclic nucleotide binding domain containing 1)
- CORO7 (coronin 7)
- DNAJC12 (DnaJ heat shock protein family (Hsp40) member C12)
- P4HA1 (prolyl 4-hydroxylase subunit alpha 1)
- FMO4 (flavin containing dimethylaniline monoxygenase 4)
- RUMY2 (RUMY family member 2)
- STK10 (serine/threonine kinase 10)
- LUC7L2 (LUC7 like 2, pre-mRNA splicing factor)
- INAFM1 (InaF motif containing 1)
- CLDN15 (claudin 15)
- KARS1 (lysyl-tRNA synthetase 1)
- BRAT1 (BRCA1 associated ATM activator 1)
- EFEMP2 (EGF-like fibulin extracellular matrix protein 2)
- CASP6 (caspase 6)
- ZNF75D (zinc finger protein 75D)
- FBXO42 (F-box protein 42)
- BTN2A1 (butyrophilin subfamily 2 member A1)
- IL18R1 (interleukin 18 receptor 1)
- COL6A1 (collagen type VI alpha 1 chain)
- IFI16 (interferon gamma inducible protein 16)
- CACNA1I (calcium voltage-gated channel subunit alpha1 I)
- SGK2 (serum/glucocorticoid regulated kinase 2)
- LRRC36 (leucine rich repeat containing 36)
- FSTL3 (follistatin like 3)
- MAGED1 (MAGE family member D1)
- QSOX2 (quiescin sulfhydryl oxidase 2)
- HDGF (heparin binding growth factor)
- NUP62 (nucleoporin 62)
- PRNP (prion protein (Kanno blood group))
- TAFA5 (TAFA chemokine like family member 5)
- PNMT (phenylethanolamine N-methyltransferase)
- TULP1 (TUB like protein 1)
- GET4 (guided entry of tail-anchored proteins factor 4)
- GOLT1B (golgi transport 1B)
- SLC25A42 (solute carrier family 25 member 42)
- SPMIP8 (sperm microtubule inner protein 8)
- GREM2 (gremlin 2, DAN family BMP antagonist)
- MRPL55 (mitochondrial ribosomal protein L55)
- RSPH3 (radial spoke head 3)
- SPTBN2 (spectrin beta, non-erythrocytic 2)
- LOC112694756 (uncharaterized LOC112694756)
- CHCT1 (CHD1 helical C-terminal domain containing 1)
- EFHB (EF-hand domain family member B)
- RASA4 (RAS p21 protein activator 4)
- ZNF70 (zinc finger protein 70)
- PEX11G (peroxisomal biogenesis factor 11 gamma)
- IL34 (interleukin 34)
- SLCO4A1 (solute carrier organic anion transporter family member 4A1)
- DTNA (dystrobrevin alpha)
- SOAT1 (sterol O-acyltransferase 1)
- CNMD (chondromodulin)
- TMEM205 (transmembrane protein 205)
- NABP2 (nucleic acid binding protein 2)
- SAYSD1 (SAYSVFN motif domain containing 1)
- PRPF4 (pre-mRNA splicing tri-snRNP complex factor PRPF4)
- CRIPT (CXXC repeat containing interactor of PDZ3 domain)
- AFAP1L2 (actin filament associated protein 1 like 2)
- NOL9 (nucleolar protein 9)
- KIAA1143 (KIAA1143)
- PTPN18 (protein tyrosine phosphatase non-receptor type 18)
- ZNF526 (zinc finger protein 526)
- ZNF837 (zinc finger protein 837)
- PTCD3 (pentatricopeptide repeat domain 3)
- ZNF329 (zinc finger protein 329)
- ZNF714 (zinc finger protein 714)
- ACSS1 (acyl-CoA synthetase short chain family member 1)
- DNAH3 (dynein axonemal heavy chain 3)
- FOXP2 (forkhead box P2)
- ADM5 (adrenomedullin 5 (putative))
- POMC (proopiomelanocortin)
- PLEKHD1 (pleckstrin homology and coiled-coil domain containing D1)
